Organism: Homo sapiens
Source: BioGRID ORCS
Library: GECKO v2 (CRISPRn, knockout, Cas9)
Format: Pool, positive selection
Genes scored: 19049
Analysis: Robust-rank aggregation (RRA)
Hit criterion: Score.1 (RRA rank) <= 1000.0
Study: Daniloski Z (2020), PMID 33147445

Hits (999):
SNX27, VPS29, VPS35, ATP6AP1, ATP6AP2, ATP6V0C, COMMD3, COMMD3-BMI1, ATP6V1H, VPS26A, ACTR3, ACE2, ATP6V1C1, ATP6V1B2, ATP6V1G1, SPEN, CCDC22, CTSL, UVRAG, NUFIP1, HDAC9, COMMD2, HAL, WASHC4, RNF4,
ATP6V0B, IL17D, CCDC93, COMMD10, SRSF1, ATP6V0D1, IFTAP, COL11A1, SOSTDC1, PIK3R4, USP33, COMMD4, PGBD4, CHST10, RAB7A, ARPC4, SIAH1, SAMD15, FUNDC2, CCDC74A, AP1G2, ETV1, CYB5R4, ACTR2, TNIP3,
GEMIN2, LRFN5, ATPAF1, ORAI2, PCDH17, GNGT1, SLC38A8, STX7, KIAA0319, LLPH, RNF187, PPP1CB, MYRIP, LRRC75A, BCHE, PODN, REV1, VMA12, RASA3, CD1D, AFF2, ZNF639, GRID1, MBD6, SEMA6A,
TMX2, DNM2, ARPC3, TGFBR2, EXOC3-AS1, NXN, ERI3, MAP3K3, PPP3R1, ARF5, RBM24, RAP1B, NCAPG2, POLE, BARD1, ACTRT1, ZNF341, MRPS23, SLC35B2, SERPINB9, WDR7, WDTC1, PLPPR5, ZNF107, OR5M1,
WDR91, ARSD, OR5T1, TMEM117, SRSF6, CERS1, PGD, MYF6, HNRNPC, DPF3, COG2, CA6, FAP, OR13J1, SETD1B, WHR1, APCDD1, GZMK, DNMT3B, TMEM33, BAX, OR10A6, TECR, SRFBP1, EPOP,
NUPR1, MCF2L, SH2D3A, DEFA4, BBS12, IL20RA, NAA16, HAGHL, AGAP3, PSD4, DNAJB11, WNT2, C22orf23, WDR93, IKZF4, CC2D2B, CCL13, LAMP5, RACK1, DSTYK, WBP2, LY96, DNAJB8, LRRC74A, FUS,
BRPF1, RGP1, SLCO1A2, AOX1, CMTM2, NARS2, CCZ1B, XAGE2, SEPTIN9, CKMT1B, ABCB4, ACTB, ADCY4, GBP1, ATP6V1A, ATP2C2, SDR16C5, FAM167A, ZBTB40, BCL2, SLC41A2, ATP5MGL, HAND1, TRMO, ARID1A,
FAM90A1, IL1RAPL2, CLEC16A, ESYT1, ZPBP, PLXNA1, SMAD4, QTMAN, SEPTIN2, ZNF24, KRTAP15-1, IL23A, EMILIN1, OR2T33, USP21, NDUFV1, ZPLD1, KDM4E, ATIC, CEP128, NSUN4, FBXW2, H2BC11, CPLX2, LGALS9C,
CPT1B, OR1C1, ANKRD49, CHKA, NDUFB2, LOXHD1, EIF3L, GPAT3, NAA30, CHRNG, SAPCD2, ITGA4, WFDC13, TOP1, DECR1, POU2AF1, C21orf58, EMC9, PRSS46P, ATRIP, ACADS, PLA2G12A, NXPE3, CTAGE4, ORC6,
MDGA1, DNAAF9, PPP1R12A, VN1R2, MYB, USF2, FGF7, TRIQK, KCTD4, KRT18, NTN5, ZMYM6, MAPK4, FAIM, LINC02872, PSMB4, TIPE1, NXF1, ZCCHC14, HIF3A, ZNF442, CCDC74B, ITPK1, NRBF2, TSTD2,
SYCP1, ZFYVE16, TSPAN4, C16orf78, ETFB, TBCE, DNM1, KCTD19, PSMB9, REC8, SLC30A1, EREG, TMSB4Y, SMYD2, CERCAM, POLR1G, NAALAD2, VAC14, FRY, DNMBP, VTI1A, BAP1, ACOX3, S100A4, TMC1,
RNF139, PRR5L, NUDT18, SPDL1, ABO, PAQR4, STC2, RAB17, CENPI, CDK3, HNRNPAB, ZNF641, IQSEC1, ZNF521, CNTN1, UNC93A, RAB11FIP1, COX6C, CCDC91, TPBG, MTERF3, KLHL30, OAZ2, ENC1, SLCO1B1,
BCAR1, IFNA17, POU5F2, CREBL2, PRAMEF1, SCGB1D1, IFNE, PTPN14, PPP1R11, UBE2V2, SEC62, RGPD3, ADAD1, ENY2, DPP6, LARGE1, ELF5, NCOA5, SHISAL1, PHF19, NOVA1, CHST12, SPANXN2, LRRFIP1, NME6,
GATA1, PDCD2L, FASLG, GAB3, WDR27, FCAMR, TMEM221, VPS33A, TMEM59, GMEB1, CCDC138, DRD1, EPSTI1, PSMA3, ZNF624, CYBB, MRPS17, HRAS, LGALSL, LMLN, CBY2, PRKCSH, ZNF607, ZNF878, CXCL1,
CCNA1, WDR26, NUDT10, PAQR9, DYRK2, BCL10, LINC02693, TMEM186, SCAPER, VPS35L, H1-8, GPR155, CHAF1A, RAD18, AFF4, ZNF304, CWC15, AIM2, CUTC, TRMT112, SNX22, CPS1, WBP4, PRELID1, CBLN4,
WDR81, DMTF1, ADGRF3, RNF223, MAP3K10, CCDC24, RTL8B, UBQLN1, CXCL5, PCCA, C4BPA, GNAS, SNX12, CAPZA2, ZDHHC4, STON1-GTF2A1L, ODAD3, UNC5C, AQP6, NBPF6, NBPF4, ZC3H18, RTL4, YJU2B, MYO7B,
LAMTOR5, DDX39A, ARHGAP28, CCNT1, MTRF1, RPL39, ADPRH, CLEC19A, ABCC11, MYBL1, GNPTAB, ELMO1, ANO6, HTR1F, RBPMS, FRAT1, TYW5, THTPA, UVSSA, ADSS2, SOAT1, TMEM50A, ENOSF1, GOLGB1, ZCCHC4,
PDE6A, OFD1, GALNT14, PHF20, COL17A1, ANTXR2, HYAL2, TMEM11, TBC1D10C, NOL12, GDAP2, DRC1, SLC18A2, RTN1, TEX101, HECW2, RNF141, C12orf75, RGL1, KCNIP3, ERICH3, PRRX2, IL26, RIOX1, EIF3G,
C3orf62, OSM, GMNC, ATP13A4, INSIG2, DPP9, ITGB1BP1, TTC27, SYNC, SPTAN1, SLC3A2, RLN3, FAM78B, TMEM134, PDSS1, PLEKHS1, SEMA7A, GPER1, IL38, HSP90AB1, SNAPC4, EPHA5, UBAP2, HYAL4, AGL,
NR0B1, MKX, ISLR, HLA-DRA, PPIH, MMP9, SRSF3, ZNF182, BARX2, PTF1A, RBM20, ASB16, PARK7, WDR31, MICALL2, STK17A, ZNF616, TEX28, TUSC2, SMPD3, LOXL4, SAMD4A, GFER, TCHP, PUM1,
INHBB, ICA1, GFOD1, VMA21, RAB1A, TTI2, KRT80, TMEM119, LMO4, SKA3, TGIF1, LTBP2, TSHZ1, TRIM50, PHF3, HEPH, MOB3B, ERCC1, WDSUB1, TFAM, PFKM, LEO1, RXYLT1, RNF20, CRLF1,
TBC1D8, TRIM52, PPAT, GP5, ZFP36L2, GPR68, HBS1L, DUX4L8, C3orf18, PDZRN4, VARS2, MAP7D3, PRLHR, RELT, STK31, KRTCAP2, XKR9, B4GALNT1, USP9Y, KIAA0930, IFNL1, OR4A16, H3C2, POLR3A, RSRP1,
CTDSP2, SHOC2, C11orf16, KIF3A, SPRR4, TIPARP, PAQR5, CAPG, OR6C1, KRTAP9-8, HDAC7, FBXL13, FOXO3, ARL1, CAPZA1, ACVR1, BLOC1S1, PTGER1, FCHO1, FSD1L, BCORL1, OR10G7, CCDC92, CLEC1B, XPO6,
VWA2, DRC11, RNASE1, LRRC8D, RAP1GDS1, RTP5, KLHL3, ACSF3, NDUFA8, PSMD1, TFAP4, ACTG2, GPR17, OR8G2P, HELLS, PPP1R15A, PEX1, EPPK1, TGIF2LX, CREBZF, SLC37A1, TEX13B, MIGA1, MARF1, SOCS7,
IFRD1, FNDC3B, TRPC7, DTX4, PSMD9, NCOA3, SUGP2, MORN1, CRISP3, RPA1, LINC02860, TAAR6, EPHB3, RAD51B, GJB3, OR8B4, STT3B, TGFBR3, ZFAND2B, ME2, ZFHX2, CENPV, SLC25A15, ZNF529, TTC4,
KCNQ4, MIR9-1HG, FMNL2, FOXRED1, SLC9A7, BECN1, A2ML1, CSF1R, OR6K3, TIE1, BLTP1, OR4D1, SNX15, CYP19A1, NMUR1, NFKBIL1, NET1, LSM6, AP3M1, PGLYRP1, ARPC4-TTLL3, CBR4, ZNF175, MYOCD, VPS36,
ACER3, TMEM161A, FBXL5, IQCC, LCE5A, SAMD5, MOS, HECW1, APAF1, LGI1, VCF1, NINL, GABARAPL2, DNAAF3, SWSAP1, OR51A4, NDUFB6, PRKRIP1, TNPO2, PLCXD3, SDK1, RAB39B, FAM135B, RAB38, VEZT,
NANOS2, BRSK2, TF, DSE, NLK, NDN, WNT5A, ZNF45, SMOX, KMT2C, ARNT, HILPDA, RBFOX2, PCP4, NUP205, NEURL1B, TAF8, ZMYND10, PPID, CIMAP1D, ST3GAL6, ZNF567, CCDC169-SOHLH2, PLPP4, ARSF,
LINGO2, MTPN, IFI16, SKOR1, GOLGA2, NRTN, PSMC4, GLIPR1L2, H2AC25, SLC28A1, TNKS2, CASP8, HLA-F, TSPAN16, OR8J1, FREM3, RSPH10B2, HOXB3, TCEA1, FCN1, PRKCG, OMA1, ERGIC1, NEK1, SLC25A23,
NANOS3, TNFSF12, CCDC107, TMEM9B, NPAS3, ERF, PSMC3, CFAP77, PRRC1, ARHGAP31, UPK1B, PLEKHA3, LIPT1, SURF4, ATG5, KLK10, CSTPP1, CUZD1, PASK, C12orf56, COPRS, PARP9, ZNF574, MAP4K3, ATL1,
OR5W2, BCLAF3, PDAP1, C4orf51, TSPAN8, HS2ST1, BSND, ZSCAN30, PSME3, PSD2, UBE2R2, HAP1, MFSD8, RHCE, GLIS3, SLC26A8, ANK2, FOXD4, PLAAT1, ZNF503, CELA2A, F7, BFSP1, CEP68, HMG20B,
MRI1, FRA10AC1, ASGR2, PSG9, BCAS2, OGG1, RHOBTB2, HMBS, CHCHD10, GOLGA7B, NTRK1, BORCS8, BHMT, YTHDF1, COX10, SLC25A51, AP4S1, KRT16, NME8, SGCB, MPL, THAP12, IL37, SYT3, RCBTB2,
CD164, SOX21, FCHO2, TPGS2, CD3G, TMPRSS3, ANKRD29, ARHGAP17, ANXA8, KCNE2, SAE1, TWNK, ADRA1D, SGMS2, TEAD2, ALX4, KCNS3, C3, VIL1, FZR1, C4orf17, NF2, OR3A2, DYDC2, G6PC1,
RABL2B, SLC67A2, PTPN6, GMEB2, HORMAD2, PCK1, GARIN6, GNRH1, TGFBR3L, TAF11, AGBL3, KLHL5, MDK, OGN, TPP2, POGLUT1, SPMIP5, LRTM3, HRH4, TRIM31, COQ3, CAPN5, DCX, MRPS34, CALCOCO2,
MPPED1, FOXH1, TUT1, CLK4, FDX1, PLEK, CYB5R2, CHGB, OR8K3, EPOR, METTL3, PMCH, MYH9, ADGRE5, ITGAE, GBE1, MRPS26, DEXI, BCL2L2, RNF39, ACADM, CIDEC, GAL3ST4, PTPDC1, HIF1A,
HEY2, WASHC2A, CHCHD7, ANKRD33B, PECR, IL17RA, CCNB1, TRIP11, MBL2, ALG9, PLEKHG6, NOA1, MRPL47, FNDC10, LAIR1, SRPK2, F13A1, CNTNAP2, PGM5, ETV5, SSPOP, DDX55, ADGRG1, HES3, PPP1R3C,
SF1, PARPBP, FFAR4, CLIP3, TRIM6-TRIM34, OCEL1, EHD3, SRPX2, HTRA2, HOMEZ, BTBD18, WDR49, PLXDC2, OR10J5, BAD, SLC12A1, PRR21, TRIM72, RRAD, TRARG1, PTPRF, IL27, KATNBL1, LSM2, CACNG6,
DPYSL4, TP53BP2, ZNF74, TARS1, FAM149A, S100A9, HAPSTR2, FDX2, RAB39A, SH2B1, ACAT1, KIAA1191, OR9I1, ZNF354C, CIBAR1, LINC02843, PTP4A3, AGTR1, PNMA2, ACAP3, NHEJ1, NEURL1, SLAIN2, OR10W1, C2orf78,
FBXO46, ITPRIPL1, MIEN1, SPPL2A, PRKACG, MYMK, PIK3R5, SNAP25, WAC, CDR2, PROSER2, STK33, GFY, ROCK2, VPS53, TFEC, LOC100130357, THSD7B, LINC01588, ARRDC5, CD99L2, C10orf90, EAF2, NKX2-5, ANKZF1,
VSTM4, DENND5B, WDCP, SNAP91, CHST3, ATP8B4, TBC1D2B, PLK2, GNG7, MMADHC, NQO2, RGS18, LPIN1, KCNT2, RHOG, TYRP1, RBMX2, ICAM1, OR2T4, ABCA7, OR5B2, CLASP2, VAMP3, TEX30

Screen: Increased resistance to virus in A-549, Virus: SARS-CoV-2 (isolate USA-WA1/2020) 0.3 MOI
The high viral dose screen involved infecting cells at a high MOI (0.3) to identify pro-viral host genes that confer resistance when knocked out. These are indicated by a positive score for enrichment.  The authors identified ~1,000 genes with significant RRA enrichment (p < 0.05).
Cells: A-549 (Lung Cancer Cell Line)
Setup: Virus Exposure, 6 Days, Virus: SARS-CoV-2 (isolate USA-WA1/2020) 0.3 MOI
Phenotype: response to virus
